Set: LJP007 A375 24H-PHA-767491-10
Species: Homo sapiens
Database: Enrichr library LINCS L1000 Chem Pert
Set type: genes differentially expressed after treatment with a drug or compound
Resource: https://clue.io/

Up-regulated or higher (91):
- CHMP1B (charged multivesicular body protein 1B)
- GCLC (glutamate-cysteine ligase catalytic subunit)
- DENND1A (DENN domain containing 1A)
- ZNF274 (zinc finger protein 274)
- GUSBP3 (GUSB pseudogene 3)
- ATP1A2 (ATPase Na+/K+ transporting subunit alpha 2)
- RSL1D1 (ribosomal L1 domain containing 1)
- CES2 (carboxylesterase 2)
- IER5 (immediate early response 5)
- IDO1 (indoleamine 2,3-dioxygenase 1)
- SFTPC (surfactant protein C)
- ASS1 (argininosuccinate synthase 1)
- CTSZ (cathepsin Z)
- AREG (amphiregulin)
- PTPRD (protein tyrosine phosphatase receptor type D)
- GAS1 (growth arrest specific 1)
- MXRA5 (matrix remodeling associated 5)
- TMEM158 (transmembrane protein 158)
- CCL8 (C-C motif chemokine ligand 8)
- UFM1 (ubiquitin fold modifier 1)
- TMEM45A (transmembrane protein 45A)
- RRAD (RRAD, Ras related glycolysis inhibitor and calcium channel regulator)
- CASP1 (caspase 1)
- DNAJB9 (DnaJ heat shock protein family (Hsp40) member B9)
- AGT (angiotensinogen)
- RETREG1 (reticulophagy regulator 1)
- SPON1 (spondin 1)
- ZNF264 (zinc finger protein 264)
- EGR1 (early growth response 1)
- CLDN7 (claudin 7)
- ATF3 (activating transcription factor 3)
- MINDY1 (MINDY lysine 48 deubiquitinase 1)
- LMO3 (LIM domain only 3)
- NGRN (neugrin, neurite outgrowth associated)
- RAMP1 (receptor activity modifying protein 1)
- PRKACB (protein kinase cAMP-activated catalytic subunit beta)
- NR4A2 (nuclear receptor subfamily 4 group A member 2)
- FHL2 (four and a half LIM domains 2)
- GLUL (glutamate-ammonia ligase)
- CPE (carboxypeptidase E)
- ACKR3 (atypical chemokine receptor 3)
- PAK1 (p21 (RAC1) activated kinase 1)
- MDM2 (MDM2 proto-oncogene)
- PAGE4 (PAGE family member 4)
- C3orf52 (chromosome 3 open reading frame 52)
- MAP7 (microtubule associated protein 7)
- BTG2 (BTG anti-proliferation factor 2)
- SLC39A6 (solute carrier family 39 member 6)
- NCAM1 (neural cell adhesion molecule 1)
- SESN1 (sestrin 1)
- TAP1 (transporter 1, ATP binding cassette subfamily B member)
- F12 (coagulation factor XII)
- HOPX (HOP homeobox)
- CXCR4 (C-X-C motif chemokine receptor 4)
- DUSP2 (dual specificity phosphatase 2)
- ZSCAN18 (zinc finger and SCAN domain containing 18)
- TFF1 (trefoil factor 1)
- FOLR1 (folate receptor alpha)
- NR4A3 (nuclear receptor subfamily 4 group A member 3)
- HSPA6 (heat shock protein family A (Hsp70) member 6)
- LEF1 (lymphoid enhancer binding factor 1)
- HSPA1A (heat shock protein family A (Hsp70) member 1A)
- HCP5 (HLA complex P5)
- GPR183 (G protein-coupled receptor 183)
- ZNF331 (zinc finger protein 331)
- CRELD2 (CRELD disulfide isomerase 2)
- CDKN1A (cyclin dependent kinase inhibitor 1A)
- STEAP1 (STEAP family member 1)
- SORD (sorbitol dehydrogenase)
- OLFM4 (olfactomedin 4)
- BHLHE40 (basic helix-loop-helix family member e40)
- SMA4
- CERS6 (ceramide synthase 6)
- NUPR1 (nuclear protein 1, transcriptional regulator)
- CD52 (CD52 molecule)
- CCND2 (cyclin D2)
- DACH1 (dachshund family transcription factor 1)
- CXCL13 (C-X-C motif chemokine ligand 13)
- MMP12 (matrix metallopeptidase 12)
- SLC1A3 (solute carrier family 1 member 3)
- MARCKS (myristoylated alanine rich protein kinase C substrate)
- TPD52 (tumor protein D52)
- PRR7 (proline rich 7, synaptic)
- HMOX1 (heme oxygenase 1)
- SELENOP (selenoprotein P)
- ADO (2-aminoethanethiol dioxygenase)
- PHLDA2 (pleckstrin homology like domain family A member 2)
- EEF1A2 (eukaryotic translation elongation factor 1 alpha 2)
- BEX4 (brain expressed X-linked 4)
- ZNF652 (zinc finger protein 652)
- PTP4A3 (protein tyrosine phosphatase 4A3)

Down-regulated or lower (64):
- AMIGO2 (adhesion molecule with Ig like domain 2)
- ANXA1 (annexin A1)
- ANXA2 (annexin A2)
- BST2 (bone marrow stromal cell antigen 2)
- C2CD5 (C2 calcium dependent domain containing 5)
- CCNB2 (cyclin B2)
- CEMIP2 (cell migration inducing hyaluronidase 2)
- CRISP3 (cysteine rich secretory protein 3)
- CXCL12 (C-X-C motif chemokine ligand 12)
- CYP4B1 (cytochrome P450 family 4 subfamily B member 1)
- DKK1 (dickkopf Wnt signaling pathway inhibitor 1)
- DPYSL2 (dihydropyrimidinase like 2)
- DUSP3 (dual specificity phosphatase 3)
- EIF1AX (eukaryotic translation initiation factor 1A X-linked)
- ENO1 (enolase 1)
- ERBB3 (erb-b2 receptor tyrosine kinase 3)
- FGF2 (fibroblast growth factor 2)
- FOLR1 (folate receptor alpha)
- GGH (gamma-glutamyl hydrolase)
- GTPBP8 (GTP binding protein 8)
- HDGFL3 (HDGF like 3)
- HOXB7 (homeobox B7)
- HPGD (15-hydroxyprostaglandin dehydrogenase)
- HPRT1 (hypoxanthine phosphoribosyltransferase 1)
- IGL (immunoglobulin lambda locus)
- IL13RA2 (interleukin 13 receptor subunit alpha 2)
- JCHAIN (joining chain of multimeric IgA and IgM)
- KIF20A (kinesin family member 20A)
- KRT5 (keratin 5)
- LIMCH1 (LIM and calponin homology domains 1)
- MAGEA3 (MAGE family member A3)
- MAGEA6 (MAGE family member A6)
- MAP4K4 (mitogen-activated protein kinase kinase kinase kinase 4)
- MCUR1 (mitochondrial calcium uniporter regulator 1)
- MET (MET proto-oncogene, receptor tyrosine kinase)
- MOK (MOK protein kinase)
- NIBAN1 (niban apoptosis regulator 1)
- NRP1 (neuropilin 1)
- PAICS (phosphoribosylaminoimidazole carboxylase and phosphoribosylaminoimidazolesuccinocarboxamide synthase)
- POLE2 (DNA polymerase epsilon 2, accessory subunit)
- PRPS2 (phosphoribosyl pyrophosphate synthetase 2)
- RBMS1 (RNA binding motif single stranded interacting protein 1)
- SERPINE2 (serpin family E member 2)
- SGK1 (serum/glucocorticoid regulated kinase 1)
- SHB (SH2 domain containing adaptor protein B)
- SLC38A2 (solute carrier family 38 member 2)
- SMC4 (structural maintenance of chromosomes 4)
- SMS (spermine synthase)
- SMURF2 (SMAD specific E3 ubiquitin protein ligase 2)
- SORL1 (sortilin related receptor 1)
- SPARC (secreted protein acidic and cysteine rich)
- SPTBN1 (spectrin beta, non-erythrocytic 1)
- SYNM (synemin)
- TCN1 (transcobalamin 1)
- TFAP2B (transcription factor AP-2 beta)
- TFAP2C (transcription factor AP-2 gamma)
- TGFBR2 (transforming growth factor beta receptor 2)
- TLR4 (toll like receptor 4)
- TM4SF1 (transmembrane 4 L six family member 1)
- TMEM50A (transmembrane protein 50A)
- TMX4 (thioredoxin related transmembrane protein 4)
- TOP2A (DNA topoisomerase II alpha)
- VGLL4 (vestigial like family member 4)
- WWTR1 (WW domain containing transcription regulator 1)
